# 17beta-estradiol_mouse_thymus_GSE2889_ligand:156

Organism: Mus musculus
Source: Enrichr library Ligand Perturbations from GEO
Set type: genes differentially expressed after treatment with a ligand
Resource: http://www.ncbi.nlm.nih.gov/geo/

Up-regulated or higher (353):
1200015M12Rik, 1200016E24RIK, 3930401B19Rik, 6430706D22Rik, A630038E17Rik, Abcg1, Acadvl, Alyref2, Ankrd13a, Ankrd44, Anp32b, Anxa1, Anxa5, Ap2m1, Apobec3, Apoe, Arhgdia, Arid1a, Arpc2, Arsi, Atp1b3, Atp5f1a, Atp5pf, Atp6v0c, Atp8a1,
AU020206, AW112010, AW549877, B2m, Birc5, Brd2, Bsg, Btg1, C1qa, C1qb, C1qc, C3, Capns1, Capza2, Cbr2, Ccl21a, Ccl25, Cd164, Cd3e, Cd3g, Cd7, Cd74, Cebpa, Chmp4b, Cltc,
Cmip, Cnp, Copa, Coro1b, Crip1, Crip3, Csf1r, Csnk1g2, Cst3, Cstb, Ctnnb1, Ctsb, Ctsc, Ctsd, Ctsl, Ctsz, Cxcl12, Cxcr4, D17H6S56E-5, Tmem131l, Dcn, Dcxr, Ddit4, Ddx3x, Ddx6,
Desi1, Dnajc13, Dnajc7, Dnmt1, Dsp, Dtx3, Dync1h1, E430024C06RIK, Eef1b2, Eef1g, Eef2, Eif3b, Eif4a2, Eif4b, Eif4e3, Elk4, Elovl5, Enpep, Epc1, Erdr1x, Ero1a, Ets1, Ewsr1, Fabp5, Fam117a,
Fasn, Fcgbp, Fkbp5, Frmd8, Fth1, Ftl1, Fus, Fxr2, Gabarap, Gas5, Gas6, Gatad2b, Rpl37rt, GM19558, GM20253, Gm3579, GM3601, Gm4076, Gm6402, Gns, Gpr108, Grn, Gsn, Gstp1, Gzma,
H19, H2-Aa, H2-Ab1, H2-D1, H2-Eb1, H2-K1, H2-Q7, Hadha, Hdgf, Hexa, Hmga1b, Hmgb2, Hnrnpa3, Hnrnpc, Hnrnpd, Hnrnpu, Hnrnpul1, Hp1bp3, Hpgd, Iars1, Ifi30, Ifi47, Ifit1, Ifitm2, Ifitm3,
Ifngr1, Ighg1, Ighm, Igkv6-23, Igkv8-30, Il2rg, Inmt, Irf7, Isg20, Itm2b, Itm2c, Jchain, Klf13, Krt18, Krt8, Lamp2, Laptm4a, Laptm5, Larp4b, Lgals3, Lgals3bp, Lgals9, Lifr, LOC100044627, Lpl,
Lsp1, Luc7l3, Ly6c1, Ly6d, Ly6a, Malat1, Man2a1, Mki67, Mknk2, Mlxip, Mmp2, Mndal, Mpeg1, Mprip, Mt2, Myb, Myh9, Mylip, Myo18a, Myo1g, Naca, Nckap1, Ndrg3, Ndufa3, Neat1,
Nedd4, Ngp, Nkg7, Nop53, Notch1, Npepl1, Ear2, Nr3c1, Nucleolin, Nudt3, Numa1, Nup210, Oat, Ogt, Oma1, Pabpn1, Pacsin2, Pax1, Pdcd4, Pdcd5, Pepd, Pfn1, Pgls, Gpi1, Pisd-ps3,
Plac8, Pld3, Plec, Pltp, Ppp4c, Prep, Prkcb, Prnp, Prrc2a, Prss16, Prxl2b, Psap, Psat1, Psmb10, Psmb8, Psmb9, Psmd2, Ptbp1, Ptpn22, Ptprc, Qrich1, RAB1, Rac1, Rac2, Rbck1,
Rcc2, Rcsd1, Rere, Retnla, Rheb, Rhob, Rnaset2a, Rnpepl1, Rpl23a, Rpl28, Rpl31-ps12, Rpl31-ps17, Rpl36a, Rpl4, Rpl7, Rps17, Rps23, Rps29, Rras2, Rtn3, S100a11, S100a8, S100a9, Safb, Sat1,
Scand1, Scd1, Sdha, Sec24c, Sec31a, Selenop, Selenow, Selplg, Serinc3, Serpinb6a, Set, Sf1, Sgpl1, Sh3bgrl3, Shisa5, Sidt2, Slc25a4, Slc28a2, Slc3a2, Slc40a1, Slc46a2, Sltm, Smarca4, Smarcd2, Sp1,
Sp3, Spint2, Spop, Sprr2a2, Sqstm1, Srgn, Srsf4, Srsf5, Stat1, Stk25, Supt16, Tap2, Tbata, Tcf7, Trgv1, Trgv3, Trgv4, Tgtp1, Thy1, Tle5, Tmbim6, Tmem131, Tnc, Tpp1, Tpr,
Tsc22d1, Tsc22d3, Tspan13, Tubb5, Txnip, Tyrobp, Uba1, Ubd, Ucp2, Ufsp1, Usp18, Usp5, Vamp8, Vars1, Vcam1, Vcp, Wasf2, Wbp2, Wdr82, Wnk1, Xist, Xrcc6, Ywhaz, Zfp36l1, Zfp36l2,
Zmiz2, Zmynd8, Zfp422

Down-regulated or lower (247):
Arln, Selenoh, Actb, Actn4, Ap3s1, Arhgdib, Arid2, Arpc3, Asf1b, Atl2, Atp5f1c, Atp5mc3, Atp5me, Atp5mk, Aurka, Banf1, BC094435, Bud23, Bud31, Cacybp, Capza1, Ccnb2, Ccnd3, Ccng2, Ccr9,
Cct6a, Cct8, Cd8b1, Cdca7, Cdk1, Cdk2ap1, Cep20, Chchd1, Cks1b, Cks2, Cnot6, Cops3, Coro1a, Cox4i1, Cox6a1, Cox7a2, Cyc1, Cycs, Dgkz, Dmac1, Dnaja1, Dnajb1, Dnajc15, Dntt, Dock2,
Dynll1, Edem1, Eef1e1, Egr1, Eif1b, Eif3d, Eif3e, Eif3i, Elob, Eno1, Eno1b, Erh, Ets2, Ezh2, Gabarapl2, Gapdh, Gimap6, Sap18b, Rps18-ps6, Gm10268, Gm10269, Gm12481, Ubb-ps, Supt4b, Gm5805,
Gm6788, Gmnn, Gnb2, H2ax, H2az2, H3f3a, Hat1, Hbb-b1, Hdac1, Hint1, H2ac23, Hmgcs1, Hmgn1, Hmgn2-ps1, Hnrnpll, Hsp90aa1, Hsp90ab1, Hspa5, Hspa8, Hspe1, Hsph1, Idi1, Igh-VJ558, Immp1l, Itm2a,
Kdm3a, Kdg4, Kpna2, Lamtor5, Lbr, Ldha, Ldhb, LOC100048552, LOC100503721, LOC381765, LOC630855, Mad2l1, Mrpl22, Mrpl58, Mrps14, Myl12a, Myl6, Nabp1, Ndufa13, Ndufa7, Ndufa8, Ndufb11, Ndufb4, Ndufb9, Nme2,
Nop10, Nsg2, Oaz1-ps, Ostc, Pabpc1, Paip2, Pank3, Pbdc1, Pbk, Pcna, Pdha1, Pebp1, Polr2i, Polr2j, Polr2k, Pom121, Ppp1ca, Ppp1r18, Ppp2ca, Psma2, Psma7, Psmb6, Psmb7, Psmc3, Ptma,
Ptpn6, Ptprcap, Rack1, Ran, Rbm3, Rgcc, Rgs10, Rhoh, Rnf145, Rpa3, Rpl10a, Rpl11, Rpl12, Rpl13, Rpl13a, Rpl14-ps1, Rpl15, Rpl17-ps10, Rpl17-ps9, Rpl18, Rpl19, Rpl22, Rpl27, Rpl27a, Rpl34,
Rpl35, Rpl35a, Rpl36, Rpl37a, Rpl39, Rpl6, Rpl7a, Rplp0, Rplp1, Rps10, Rps11, Rps12, Rps14, Rps16-ps2, Rps24, Rps25, Rps27a, Rps27l, Rps27rt, Rps3, Rps3a1, Rps4x, Rps5, Rps7, Rps8,
Rpsa, Rrm2, Sar1b, Sash3, Sdhb, Sec61g, Selenof, Selenok, Sf3b4, Sft2d1, Sit1, Slbp, Slc38a2, Slfn2, Snrpb, Snrpc, Snrpd2, Snrpe, Snrpg, Snu13, Sqle, Srsf7, Sub1, Sumo2, Swi5,
Taf9, Timm23, Tipin, Tmsb4x, Tnk2, Tomm20, Tomm5, Tpt1, Tuba1a, U2af2, Uba52, Ubald1, Ubald2, Ube2c, Ube2n, Ube2s, Uqcrfs1, Uqcrh, Vbp1, Wdr45b, Ywhah, Chchd2l2

Study: GSE2889
